Gene set: LJP008 HA1E 24H-I-BET151-0.37
Species: Homo sapiens
Database: Enrichr library LINCS L1000 Chem Pert
Set type: genes differentially expressed after treatment with a drug or compound
Resource: https://clue.io/

Up-regulated or higher (79):
- ERGIC2 (ERGIC and golgi 2)
- ZNF331 (zinc finger protein 331)
- PIK3R1 (phosphoinositide-3-kinase regulatory subunit 1)
- MTSS1 (MTSS I-BAR domain containing 1)
- PXMP2 (peroxisomal membrane protein 2)
- IFT25 (intraflagellar transport 25)
- HEBP1 (heme binding protein 1)
- UGT2B17 (UDP glucuronosyltransferase family 2 member B17)
- MRTFB (myocardin related transcription factor B)
- FLRT3 (fibronectin leucine rich transmembrane protein 3)
- TGFBR2 (transforming growth factor beta receptor 2)
- ADAMTS1 (ADAM metallopeptidase with thrombospondin type 1 motif 1)
- FABP4 (fatty acid binding protein 4)
- CEBPD (CCAAT enhancer binding protein delta)
- TOB1 (transducer of ERBB2, 1)
- SCGB2A1 (secretoglobin family 2A member 1)
- SCGB2A2 (secretoglobin family 2A member 2)
- JAK1 (Janus kinase 1)
- NID1 (nidogen 1)
- AP3D1 (adaptor related protein complex 3 subunit delta 1)
- DUSP6 (dual specificity phosphatase 6)
- CXADR (CXADR cell adhesion molecule)
- KLHL24 (kelch like family member 24)
- KLF4 (KLF transcription factor 4)
- STAT3 (signal transducer and activator of transcription 3)
- TMSB15A (thymosin beta 15A)
- G0S2 (G0/G1 switch 2)
- ZCCHC24 (zinc finger CCHC-type containing 24)
- TPD52L1 (TPD52 like 1)
- CA2 (carbonic anhydrase 2)
- GSTM3 (glutathione S-transferase mu 3)
- ADH1B (alcohol dehydrogenase 1B (class I), beta polypeptide)
- CD36 (CD36 molecule (CD36 blood group))
- SPON1 (spondin 1)
- PPP3CA (protein phosphatase 3 catalytic subunit alpha)
- OSR2 (odd-skipped related transciption factor 2)
- RGS2 (regulator of G protein signaling 2)
- EPHA4 (EPH receptor A4)
- FYN (FYN proto-oncogene, Src family tyrosine kinase)
- GPC3 (glypican 3)
- PLAAT3 (phospholipase A and acyltransferase 3)
- SLC1A1 (solute carrier family 1 member 1)
- TBX2 (T-box transcription factor 2)
- TXNRD1 (thioredoxin reductase 1)
- CADM1 (cell adhesion molecule 1)
- ARHGAP29 (Rho GTPase activating protein 29)
- GEM (GTP binding protein overexpressed in skeletal muscle)
- NRP1 (neuropilin 1)
- KIF2C (kinesin family member 2C)
- GPX3 (glutathione peroxidase 3)
- JUN (Jun proto-oncogene, AP-1 transcription factor subunit)
- DAG1 (dystroglycan 1)
- WSB1 (WD repeat and SOCS box containing 1)
- MYO1B (myosin IB)
- ENAH (ENAH actin regulator)
- HHEX (hematopoietically expressed homeobox)
- RFC5 (replication factor C subunit 5)
- CCNG2 (cyclin G2)
- PTGS1 (prostaglandin-endoperoxide synthase 1)
- IQGAP1 (IQ motif containing GTPase activating protein 1)
- PRKAR2B (protein kinase cAMP-dependent type II regulatory subunit beta)
- SPINK2 (serine peptidase inhibitor Kazal type 2)
- STXBP1 (syntaxin binding protein 1)
- RPS6KA1 (ribosomal protein S6 kinase A1)
- CCNG1 (cyclin G1)
- EFNB2 (ephrin B2)
- SF1 (splicing factor 1)
- MARCKSL1 (MARCKS like 1)
- PSPH (phosphoserine phosphatase)
- C14orf132 (chromosome 14 open reading frame 132)
- BAD (BCL2 associated agonist of cell death)
- HOXA5 (homeobox A5)
- TXNIP (thioredoxin interacting protein)
- FCGBP (Fc gamma binding protein)
- REEP1 (receptor accessory protein 1)
- SPRY1 (sprouty RTK signaling antagonist 1)
- TNIK (TRAF2 and NCK interacting kinase)
- MEF2C (myocyte enhancer factor 2C)
- H1-2 (H1.2 linker histone, cluster member)

Down-regulated or lower (109):
ACAA1, ACTG2, AK4, ALDH3A1, ANPEP, ANXA1, AQP3, BCAT1, CALB1, CALR, CBR3, CCL2, CDC42EP3, CEMIP, CFLAR, CHI3L1, CNN1, COL1A1, COPS7A, CRYBG1, CSRP1, CST1, CXCL1, CXCL10, CXCL11,
CXCL14, CXCL3, CXCL5, CXCL8, CXCL9, CYTH1, CYTIP, DACT1, DOCK10, DPEP1, DRAM1, EDN1, EGF, EMP3, FABP7, FDFT1, FKBP11, FNDC3B, FOSL1, GATM, GBP1, GBP2, GGH, GLIPR1, GLUL,
GZMB, HAPLN1, ICAM1, IDO1, IFRD2, IGFBP3, IGHM, IGKC, IGL, IGLJ3, IL1RN, IL32, ILK, INHBA, ITK, LDLR, LGR5, MAGEA3, MAGEA6, MAL, MICALL1, MMP12, MYL9, NFKBIA, NIBAN1,
NME4, NREP, NRIP3, PDE4A, PHLDA1, PI3, PIGB, PLAUR, POSTN, PRDX4, PRKCA, PRSS23, PYCR1, RHOBTB3, S100A2, SERPINB2, SLC25A37, SP140L, SPOCK1, SRPX2, STC2, TGFB1I1, TLCD3A, TNFAIP2, TNFAIP6,
TNS1, TPM1, TPM4, TRBC1, TRIM29, XBP1, XPO7, YWHAE, YWHAH
